Organism: Homo sapiens
Source: Enrichr library RNAseq Automatic GEO Signatures Human
Set type: genes differentially expressed between conditions of a GEO RNA-seq study

Up-regulated or higher (250):
RBM45 IGLV3-12 DHRS1 PDCD6 ZNF707 RP11-419C5.2 TXLNG CYP4F35P KDM6A ULK4P2 SMPD2 MTCO3P22 ZRSR2 NBPF26 ADAT1 PLA2G12A ZMYND19 MAP7D2 ZNF280D RP11-345P4.6 BAG4 TATDN3 POGLUT1 NAPEPLD EIF1AX
MT-CYB NAA10 PTBP2 SMC1A GLYCTK NME4 RNF168 ERP27 WASHC2FP DLEC1 CCT6B CCZ1B MXRA8 CCNH GRIN2C SCUBE3 AFG2A PCYT2 S100A1 SYAP1 ZKSCAN8P1 KRTCAP3 NAP1L1P1 PRDM2 GOLGA8H
NFYC MOSMO PSME3IP1 TRAM2 ATP2B1 AGAP12P CYP4F29P SPSB2 PRKG2 UTS2 NDUFAF6 TTC32 UQCC1 RP11-863K10.4 OSGEP RP11-228M15.1 CA5BP1 TRIM60P18 HSPBAP1 PUDP SETD4 TKFC ATF7IP U2AF1 ZNF678
ERCC8 SLC25A35 ZFX HNRNPA3 ANKRD20A11P MBLAC2 USP9X FMN1 IGLV3-13 CDC34 RP11-544O24.2 RP13-33H18.1 HAGH IP6K2 CATSPER2 SBSPON MTCO1P42 CEP44 CIAO3 NDUFV3 RP13-104F24.3 CORO6 GPR27 ZNF268 IVD
NUP43 SMUG1 LTBP2 ADGRF5P1 SLC24A1 ERMARD CCNA2 ZFP37 NPIPA7 ZSCAN26 AMH ADAM22 KANSL2 COL6A2 ZNF18 ZNF493 ERCC6L YBEY ANKRD36 TEKTIP1 SPDYE16 AGAP14P TELO2 ANKRD20A5P HELLS
CENPF PCBD2 AC074141.3 MTND4P12 ETFB SMIM5 PXMP4 SLC5A11 TMEM42 AC093724.2 MED14 SAP30BP RAB15 PCMTD2 PYCR3 LCLAT1 POLR3F C10orf143 TRAPPC2 TMEM138 MPC1 TMEM209 EIF1AXP1 HMGN1 RAB6C-AS1
VPS9D1 ITGB1BP2 DCUN1D2 ULK4 UBP1 SERF1A DCAF15 RP4-635E18.9 TEDC1 DDX43 DPY19L1P1 HEATR3 ERMN SRPK3 EMBP1 CCDC9B CYP2B7P FKTN NGRN GTF2IP1 HNRNPAB BCRP2 CCT6A3P MTND4P35 AKAP8L
ZNF682 ADARB2 CXorf38 MYO5BP2 PDXDC2P RP11-104G3.2 EXOG YOD1 CPSF4 MAFK TRAPPC13 IGLV3-9 MOSPD2 ZACN ATF4P4 NPIPA8 TAF10 TMOD1 LYSMD4 PSPHP1 LRRC1 BEND3P1 THNSL2 CARF ZNF736
MT-ND6 RTEL1-TNFRSF6B SDR42E1 AL031664.1 BORCS8 LIN52 AC125232.1 RP11-33B1.1 FLYWCH1 TRNT1 AL023875.1 C17orf75 CARNS1 AFG3L1P S100A13 DYNLT2 YAF2 MOGS SLFN14 IFITM4P RP4-701O16.5 NDUFA11 BRWD1 ABHD3 RP11-111F5.5
NPIPB15 UFD1 TMTC3 MTATP6P1 GOLGA6L4 COG1 GNPNAT1 SCO1 PSPH CCDC188 MTND4P24 LRIG2 RP11-1252D15.1 TRIM24 ABC14-864958H18.2 TCEANC RP11-216M21.1 UPK3BL1 AC092580.1 RP11-371A22.1 VPS53 GLMN RP11-958N24.2 CES3 NOL9

Down-regulated or lower (250):
OBSCN, TRIM22, GOLGA2P7, EIF1AY, PTPN6, RGP1, KDM5D, EIF2AK2, CALCOCO2, ZNF358, CCDC163, KLHL23, PMAIP1, BCORP1, AL354822.1, RP11-1415C14.3, GAPDH, KCNAB2, JUND, CAMKK1, PHF11, PLIN2, IRF2BPL, DDX11, NFKB2,
TAGLN2, TPI1, ZNF395, PIK3C2B, WASHC1, OAS3, PDK3, OCLN, WRNIP1, CES2, P4HA1, NFYA, ARHGAP5, HERC5, VEGFB, LIAT1, TMEM123, AGRN, PARP9, LDHA, SCAPER, SBF2, MRGBP, RP11-1264N5.1, PARP10,
VDAC1, SLC2A3, TCAF2, HSDL2, AGAP9, MLKL, TRIB3, ATP23, SERF1B, HERC6, FAH, BNIP3L, VAMP5, KDM4C, CCDC85B, KDM6B, DUSP3, SERTAD1, RAVER1, RP11-152F13.13, U2AF2, MX1, RBPJ, SAMD10, PKM,
GSTT1, PARP12, DPYSL4, UST, IFI44L, SRF, ZNF470, IER5, IRF9, TMEM185B, NFKBIA, CUL1, FO538757.1, ZNF799, SMG6, CDK2, DNAJC15, RSAD2, TRAF3, ZBED1, GTF2H2, USP53, KDM3A, RLF, MIDEAS,
COQ7, CCDC47, RUFY1, MCM2, TRAF2, EGLN1, RP11-576C2.1, ACSM1, OAS1, GOLGA2P10, NR2F6, DOCK10, TNIP1, MIF, RP11-497H16.7, NAIP, MYD88, PER2, DRICH1, IL2RG, STAT1, PRKY, SRR, OAS2, LY6E,
PARP14, N4BP3, MXI1, ENO1, ZNF781, BLVRA, HCFC1R1, LCMT2, ECE1, RELB, B3GALT6, RP11-98J23.2, CYB5R3, TRIM25, KB-226F1.4, RP11-465B22.3, IFI44, RPS4Y1, DHX32, YEATS2, ZC3H12A, SLC41A1, CBLN3, XRRA1, LGALS8,
GOLGA8B, IFIT3, MOB3C, FGFRL1, PRKCZ, ZNF257, RP13-726E6.2, DDX3Y, HELZ2, RP11-726G1.1, MCM8, UBE2L6, IFITM1, GOLGA6L9, SHFL, MGST2, ZFP64, KLF10, PGAM1, TXLNGY, MX2, RP11-848G14.2, WWC3, SLC25A43, CFAP45,
PER1, IFIH1, CHSY1, DHX58, MASTL, C1orf174, ZNF607, PLXNB1, ACADVL, IRF7, PCGF5, RP11-124L9.6, ANOS2P, MAP2K1, ZFY, PGK1, KLHDC7B, WDR45B, FRG1BP, TRIM5, KIF16B, ISG15, CISD2, TMSB4Y, ADAR,
POMC, MCL1, RP11-124L9.2, ALDOA, IFI6, RP11-61L23.2, SLC39A1, DDX60, IFIT5, PDXK, TFE3, COL7A1, ZNF512B, NPRL3, KHNYN, ISG20, ANOS1, UTY, TRIM21, ZCCHC2, TEF, IFIT1, TAP1, PDIA6, STK32C,
DDIT4, LRRC42, SMN2, XAF1, TMEM187, DTX3L, ZNF100, PFKP, PATL1, WWC2, RP11-1305N21.3, HDLBP, GPI, RIGI, TM9SF1, USP9Y, SP100, MFHAS1, YARS1, ZNF92, LL22NC03-80A10.6, PFKFB3, KDM4B, RFC4, CD69

Gene set: Canonical Adaptive Hcmv Seropositive GSE117614 1
Study: GSE117614
